Organism: Homo sapiens
Source: Harmonizome dataset LINCS L1000 CMAP Chemical Perturbation Consensus Signatures
Set type: small molecule perturbation
Association: gene-small molecule associations by differential expression of gene following small molecule perturbation
Measurement: gene expression by L1000 assay

Increased expression (455):
LIM2, GPR135, S1PR2, MGAT5, AVP, DDO, TIMM22, FNDC8, FAM110D, FN3K, CALML3, ICAM4, TBX4, TSPO2, NKX2-1, ZNF385D, FOXC2, CD1E, CRYAA, SAA3P, MOS, ETV3, ADGRG1, AQP3, PPP1R2C,
ANGPT4, OTOR, PCDHGC3, UPK2, DKK4, PGC, EMC6, PRMT8, TAL1, XCR1, NYX, ZNF576, HOPX, ANGPT1, CC2D2B, FOXL1, FSCN2, MTNR1B, TEX13A, HMBS, COG2, CD1B, SNX29, ADAM30, NLGN3,
NIN, DNAAF8, CCDC70, NPEPL1, PAFAH1B2, CADM3-AS1, KSR1, SHH, CHRNE, GPR50, NOP10, VPS11, CCDC15, MYCN, DISC1, FFAR3, SEMA7A, ZNF710, MATN3, NT5M, WSCD1, PDE1B, MAST4, ARHGAP22, AQP4,
KLF1, ECE2, GPR32, PGM5, GPR31, FOXD3, LFNG, NTN1, GPR25, TESPA1, SCN4A, GRAP, SOD3, ITGA7, PDK1, MTSS2, GIPR, SCNN1D, CYP2A13, TSKS, NCOA2, CABP2, TRIM46, LBX1, LHX5,
ETV2, ACTR5, PCDHGA3, EMP2, ASPSCR1, GALR3, KLK12, PYCR1, RXFP3, SLC22A11, WNT6, SCRT1, GFI1B, HIC1, OMP, UCP1, FAM90A1, FSTL4, SCTR, CRYBB3, CRLF1, TCF15, ROM1, MCHR1, CCL25,
AHSP, KCNAB3, ISCU, ABCB9, ZBTB33, KRT76, CA5A, GRIA4, SSTR5, PPP1R37, HYDIN, BRD7P3, C11orf21, PLEKHH3, VGLL1, H2AC18, IRGC, SLCO2A1, TFDP2, SOX21, GRK1, PRDM11, UGGT1, CDH3, NUFIP1,
SCNN1B, CCDC82, KCNC2, NAGPA, GNRH2, SLC9A2, SLC22A6, HBD, RHAG, CUBN, LRIT1, CAPN11, NTN3, MPIG6B, HAPLN2, GIPC1, TPSD1, TBCE, FBXW10B, AKT2, GBX1, GAST, HIGD1B, RUNX2, REXO2,
FGF3, PDE11A, CADM4, CEP70, FOXK2, YWHAH-AS1, APOL5, AKAP4, HBQ1, CNOT2, TEK, KL, KEL, JMJD4, RHOBTB2, TEF, ZNHIT2, PITPNM3, CACNA1E, NINJ2, OTUD7B, TBX10, PDX1, ARL5A, MANF,
SIX5, COLGALT2, PRRG2, CSPG4, LYZL6, MTMR12, BMP6, OR2F2, ISG15, HTR6, SERPINI1, BRSK2, RAB21, BMP7, MAPK4, PCDHGA1, QPRT, PIGQ, RSPH14, GDF2, CHPF, GJD2, SLC22A2, ABHD8, ATXN2L,
WNT8B, CATSPERG, ZNF362, CRYGA, MAGEC3, CT62, CRYBA1, GPR162, COL4A2, CDX4, TNFRSF12A, EPB42, METTL22, PPY2P, ACSF2, GPR3, OIP5, RAB40AL, TAS2R9, QPCTL, BMP8B, EPB41, GLYR1, MPG, DERA,
BCL2L10, H2BC14, LRP2, SLC22A8, DTX3, PCYT1B, PRDX2, BEX3, ABCC5, SLC49A3, BOK, KCNQ4, TSSK1B, IFNW1, CHST10, SCN7A, CDKN2A, ZNF750, CRACDL, PVT1, HEYL, GUK1, WNT1, PARP2, GYPC,
NOS1, RASIP1, IFI44, CDKL1, SLC18A3, LPAR6, PITPNC1, TP53AIP1, GFRA3, H3-4, ADAMTSL2, SLC13A2, EMCN, CHRM2, EPHX3, DENND1B, TYRO3, H1-5, ROBO4, TZMP1, LMO2, CAPN9, CD9, SLC7A9, DUS1L,
SPINK2, KLHL1, ATP2B3, ST8SIA2, PCYT2, FGF17, PCDHA5, PRAMEF10, MAST1, FAM120C, TDRKH, BTG2-DT, CD244, BPY2, PLXNA2, IL1RAPL1, SHBG, TXNDC15, DGKQ, ARHGEF26, HOXA3, GJA5, GYPE, POU6F2, RSPH6A,
FOXF2, ADGB, ZNF211, HCRTR1, VSX1, PRLH, PTCRA, CD33, ACSS3, CPAP, B3GALT1, AQP2, CLPB, NKX3-2, DRAP1, VAMP5, TMEM158, UPK3A, GRIN2D, EPAS1, MTMR10, TACO1, ABCC6, ACSBG1, H3C1,
VWA1, CYB5A, SOX1, CCDC57, PRODH, MRPS30, ART4, PMFBP1, PLEKHA8P1, GPATCH4, CNTN2, PTCD3, ALDH1B1, LY6G5C, TNFRSF10D, SPRR3, FOXH1, ADPRH, PAX3, H1-4, ADM2, SEZ6L, H1-3, MAPK8IP2, METTL16,
CFAP46, SPRR1B, MPZL2, GSC2, NAT8B, ARMCX4, SPRR1A, MAL, ACSM1, DUOX1, SLC26A1, CIT, RFXAP, RFX1, TNPO1, SLC5A2, CTNND1, GPRC5D, UMOD, PLEKHA4, GABRR2, STAP2, CCNK, ENTR1, ATP5F1A,
RLBP1, ATOX1, ARR3, GRIK4, NRSN2, TAS2R7, GPR20, PAX1, LMO1, ADAMTS7, TNFRSF25, REXO5, MTERF4, SLC5A12, KCNS3, BAALC, SLC4A1, KANK1, ROS1, SFTPB, SFTPD, REEP5, TYRP1, SSUH2, SMPDL3B,
ADRA1B, PRPS1L1, BARX1, MRPL41, SLC6A12, SLC25A42, KCNJ5, UNC93A, PCDHB3, NUP155, BNIP1, CHRNA4, PARM1, AMBN, PROC, PACC1, SLC14A1, CCAR2, CPNE6, TRAK2, IGSF1, RNASEH2B, MYCT1, PCDHB1, CD46,
SLC35A3, NPLOC4, CNGA3, SNN, LDHB

Decreased expression (204):
TMEM50A TCAF1 PDCD4 GDI2 USP22 PTPN18 PCBD1 MXRA5 EBNA1BP2 CLEC2D NOL4 PRSS21 BLMH MID1IP1 SEPTIN11 PHF21A MUC5B TCL1A GAS1 CCNI BICC1 COL1A1 LUC7L2 ARHGAP26 ECM2
SLC6A2 CLEC11A CYP26B1 MYRF CRMP1 PLAGL1 EPB41L2 TPK1 MNT MCM3 PDE4DIP CHGA DAAM2 PFKFB3 POPDC3 GHR SND1 CAMK2N1 ADAMTS5 CUL4B RIMBP2 GOLM1 SLC2A6 MMP19 SLCO4A1
PIM1 TMEM176B GSTK1 NPTXR TNFRSF9 WSB2 TMPRSS4 SCN3B TUBB2A ADCY1 PAPPA APOD EFHD1 HCK TDP2 ARNT NCKAP1L SEMA3C ANO1 KIAA0040 FAT4 EIF3F DOP1B CNOT6 MAGEA1
SMS ARHGEF18 CEP15 MTHFD2 TMEM176A MAGEA12 OLFM1 KLHL2 SYF2 BCL3 GATAD1 PREP KIAA0319 ABI1 TSPYL5 SNAP91 GLUD1 THBS2 GAA CNOT4 KIF21B CYP2C19 FBLN2 CCDC90B TOP2A
SLA RNMT PSEN1 FMNL1 C14orf132 GMIP SNHG32 PPP1R10 ASCC1 TRMT5 HBP1 TJP3 EZH2 IGFBP5 RIMS3 KIN PCLO KIAA0930 SCGB2A2 CTSL TMX4 IRAK4 CFAP69 DCLK1 EFCAB14
EIF3I LMCD1 HPS5 NFYC BAZ1A PTPN2 MICAL3 HCFC1 NF2 BEX1 SLC25A24 SERTAD3 FGB NR1H3 TULP4 SYNRG TMEM248 NID2 CT55 ZNF862 WASF2 OARD1 NASP NCALD PKM
INA NCOA6 ISYNA1 TFF3 HNRNPDL RRAS2 CSNK2B PGRMC1 ZHX2 DHPS MAP3K9 MAPT CCNA1 JARID2 SRSF4 CYP3A5 CDH17 RAI2 PRDM2 RNPEP TBC1D5 IL2RA CD19 SRD5A1 ZCCHC14
ARID1A EPS15 ITGAM C1GALT1 STX18 ANP32B KHDRBS1 SMARCE1 UPF3B NUDC DCN CFD SYT1 RBL2 EIF4B PDGFRA TRIP10 DCUN1D2 KDM3B CD70 ENC1 CD81 R3HDM2 CHST1 HLTF
SNAPC1 HMGB1 INSM1 NPY

Gene list: BRD-K14098658
